GSK-J2
Homo sapiens, Enrichr library LINCS L1000 Chem Pert Consensus Sigs

Set type: genes differentially expressed after treatment with a drug or compound
Resource: https://maayanlab.cloud/sigcom-lincs/#/Download

Up-regulated or higher (246):
ACADVL ACSL1 ACTA1 ACTC1 ACTN2 ACTN4 ADA ADAMTS3 ADAMTS5 AGPAT2 AK1 AKAP7 AKT1 ALDH1A1 ALDH1A2 ALDH3A2 ALG6 AMD1 ANKRD10 ATP6V0E2 BAG2 BHMT2 BTBD3 C1QA C1S
CAMK1 CAMKK2 CAPNS1 CCDC86 CCL19 CCL2 CCN3 CD151 CD320 CD38 CD81 CDC20 CDKN2A CHI3L2 CHST2 CKB CKM CNN3 COL3A1 COL6A2 COLEC12 CPM CST3 CXCL10 CXCL11
CXCL13 CXCL14 CXCL9 CYBC1 CYP26B1 DCLK1 DDX39A DES DIXDC1 DMPK DNAJA3 ELOVL5 ELP5 EML3 EMP1 EMP3 EMX2 ENPP2 EZH2 F12 FADS2 FAM3C FBN2 FCER2 FGF9
FIS1 FMOD FSTL1 GABBR1 GAL GLS GNA11 GRIA2 GRWD1 GSAP GSTA4 GSTT1 GTF2A2 GZMA HLA-B HLA-C HLA-F HMG20B HMGCS1 HOXA11 HOXB2 HOXC10 HPGD HSPB1 HSPB7
HSPB8 IDH3A IDO1 IFITM3 IL2RB IL32 IMPA2 INPP5A IRF8 ITGAE KCNK3 KDELR3 KIF20A KIF5B KLHL41 KRT16 KRT6A KRT6B LGALS8 LGR5 LRIG1 LRRC59 LSR MEOX2 MGAT2
MGP MICU2 MKNK1 MPDU1 MPPED2 MRGBP MRPL12 MRPS12 MS4A6A MSRA MSX1 MTCL1 MYBPC1 MYC MYL1 NAPA NES NNMT NNT NT5DC2 NUDT11 OGFOD3 P2RY14 P3H2 PAGE4
PCNA PDHX PGAM1 PGC PGGHG PHACTR2 PLA2G2A PLAC8 PLAGL1 PLD3 PLTP PMP22 POLE2 POP4 POSTN PRF1 PRKAG2 PRKAR2B PRL PRMT1 PROCR PRR5 PSMD3 PTGER3 PTGES2
PTGIS PTP4A3 PYROXD1 RARRES2 REEP1 RELB RETREG1 REV3L RHOA RHOB RND3 RNH1 RNPS1 RRBP1 RTN2 RUFY3 S100A4 SACM1L SCARB1 SDC2 SERPINB2 SERPINB3 SERPINB4 SERPINF1 SERPING1
SFN SHOX2 SIAH2 SIDT2 SIX2 SLC16A1 SLC1A3 SLC25A11 SLC2A6 SLN SMAD1 SMPDL3A SMTN SNRPB SOCS1 SPON2 SPRR1B SRSF1 SSX1 STK26 SUB1 TAX1BP3 TCF4 TCTA TGFBI
TGM2 TIMM13 TIMM17B TMEM147 TMEM14A TMEM158 TMEM176A TMEM176B TNC TNNC2 TTN TUBB4B TUBB6 TYMP TYMS UBE2S UBL3 UQCRFS1 VCAM1 ZNF146 ZNF518A

Down-regulated or lower (244):
EIF5, BBX, CRISPLD2, ZFAND1, TREM1, GREM1, RNASE3, SLC22A4, ETNPPL, BCL2A1, ID3, SLC7A11, ATP8B1, NEBL, PDCD4, SLCO3A1, PTHLH, BHLHE41, RTN3, GGCT, CRYBG3, ATF5, EPCAM, PLSCR1, FBP1,
CYP4B1, PF4, CXCL8, AQP1, ELF1, TF, PPP1R3C, WWC1, BTG2, UTP14A, GMFG, DKK3, CEACAM6, ATF3, PADI2, MKNK2, RAB11FIP1, KCNJ15, CDH1, PHLDA1, THBS2, PODXL, MYH11, LY75, NT5E,
CFD, LGALS3, HTRA1, NQO1, RABGAP1, TM9SF2, S100P, LRRFIP1, SCGB2A2, NGRN, AREG, METRN, BPI, ADAT1, ANXA1, AMIGO2, DHRS2, EPAS1, KYNU, SDC1, DPYSL3, PRKD3, LAMC2, THBS1, CDKN1B,
DNAJC6, CXCL12, PRG2, CPE, PABPC3, NTRK2, ADD3, RPS6KA2, EPX, CLDN10, REEP5, LY96, SCUBE2, MS4A3, FOLR1, CLIC5, DKK1, PCM1, LAGE3, CRISP3, CLC, ZNF217, LEFTY1, BRCA1, UBFD1,
TCEAL2, UQCRB, THEMIS2, POLR2K, DIAPH2, KRCC1, CAMP, RIPK4, FST, DEFA4, EVI2A, MXI1, ESRP1, EIF5A, PPP3CA, MAMLD1, COL11A1, SORL1, USP46, VPS28, F5, SEMA3C, SUPT3H, OGA, GRB7,
MFAP3L, BPHL, FABP4, GMPS, RSL1D1, FEZ1, MPO, ALCAM, PLLP, TCN1, SERINC5, AZIN1, HAL, DMTF1, DUSP6, IFI6, SHB, DAXX, ALDH5A1, PJA2, ID4, ARG1, ERP44, SLC39A8, MARCKS,
TCFL5, AQP3, CALB1, LTBP2, NMRK1, FOXC1, S100A9, SKAP2, ADIRF, DDIT3, HBB, PPBP, CNTN1, TENT5A, DEFB1, ATP10B, CDC42SE1, E2F3, YWHAZ, DDIT4, GDF3, CRELD2, YPEL5, LXN, FSCN1,
EIF2S3, SH3YL1, GRAMD1C, MGAM, ERBB4, FCN1, CHST15, ACTA2, TOB1, ZFPM2, RAB21, SERINC3, SH3BP5, KCNK1, COL10A1, MAP1LC3B, RETN, TCEA1, SARAF, SPARC, CELSR2, GALNT3, PGLYRP1, MAL, S100A12,
QPRT, C7, BCAS2, CEACAM8, KIF2C, LCN2, TACSTD2, ALOX5, GMDS, C5AR1, STXBP2, PDZD8, SLC1A1, LTBP1, ACD, SLC12A2, UQCRH, S100A8, NFIB, ALDOA, ELANE, CSGALNACT2, EIF3G, RPS27L, VAT1,
ZNF395, SEMA5A, ZNF586, ATRAID, PPOX, MMP8, IVNS1ABP, FTH1, CXADR, FXR1, INAVA, FZD6, PHF20, SIRT5, HINT1, PABPC4, MYH10, CAST, RAP2A
